Gene set: Dicer1 KO mouse GSE26822 sample 2682
Species: Mus musculus
Database: Enrichr library Gene Perturbations from GEO
Study: GSE26822
Set type: genes differentially expressed after knockdown, knockout, mutation or overexpression of the named gene
Resource: http://www.ncbi.nlm.nih.gov/geo/

Up-regulated or higher (253):
3110073H01Rik, A2m, Abhd14b, Acan, Acp5, Actb, Actg1, Actn1, Adipor2, Afap1, Afap1l1, Ahcyl2, Akap11, Alkbh5, Ankrd50, Anxa1, App, Appl2, Atp1a1, Atp1b1, Atp1b2, Atp2b1, B230219D22Rik, BC094435, Bcan,
Bhmt, Bmpr2, Bms1, C1qbp, Ca2, Ca3, Calb2, Calr, Camp, Cdkn1a, Cfl1, Chst11, Cndp2, Coch, Col11a1, Col11a2, Col1a2, Col27a1, Col2a1, Col3a1, Col5a2, Col9a1, Col9a2, Cox4i1, Cplx1,
Cpm, Cpz, Ctdspl, Cthrc1, Ctsh, Ctsk, Cyfip1, D030029J20Rik, Dag1, Dclk1, Dcn, Dct, Ddn, Ddx3y, Dennd5a, Dhh, Dkk2, Dnase1, Eef1a1, Eef1a2, Egr1, Egr2, Ehbp1, Eid1, Elovl5,
Emc10, Emc3, Enah, Enpep, Ep300, Epas1, Hlf, Nbl1, Etnppl, Fa2h, Fat1, Fbxo2, Fkbp9, Flot2, Fmnl2, Fndc3b, Fos, Fxyd5, Gas2, Gas2l3, Gjb2, Glg1, Gm12191, Gm13430, Gm16374, GM19558,
GM20309, Gm5526, Gm5805, Gnai1, Gns, Gpx4, Gsta4, H19, H1f2, Hba-a2, Hbb-b1, Hexa, Hhatl, Hk1, Hnrnpa0, Hpse, Dap, Igf1, Igip, Iqgap2, Itga6, Itgb8, Itih5, Itm2b, Itpr1,
Itpripl2, Kank4, Kcna1, Kcnq1, Klf9, Lamp1, Lamtor1, Larp4b, LOC100503721, Lpar1, Lrpap1, Lrrc8d, Lyz1, Magt1, Megf10, Megf9, Mindy2, Mkrn1, Morf4l2, Mpz, Msrb1, Mtmr10, Myadm, Mylip, Ncmap,
Ndrg4, Nebl, Nefh, Nefl, Nefm, Nfkbia, Ngp, Nme2, Npnt, Sf1, Nrep, Otor, Pabpc1, Pacsin2, Pank3, Pcbp1, Pcolce2, Pgd, Phldb2, Pik3r4, Pla2g7, Plce1, Rbp4, Polr2m, Pptc7,
Pkd2, Prom1, Prrg3, Prx, Ptgds, Ptp4a2, Pmp22, Rab5a, Rab6a, Rapgef2, Rc3h1, Rell1, Reln, Rexo2, Rflnb, Rnase1, Rnf152, Rpl13a, Rpl31-ps12, Rpl38, Rpl39, Rps11, Rps6-ps4, S100a8, S100b,
Sash1, Sdc4, Secisbp2l, Selenop, Serpine2, Serpinf1, Setd7, Slc12a2, Slc13a4, Slc25a3, Slc44a2, Slc4a10, Slc4a11, Slc5a3, Snx17, Snx3, Sorl1, Sparc, Sptbn1, Sptssa, Ssh2, Stard8, Stt3b, Tbx18, Tcn2,
Tent5a, Tgfbr2, Tgfbr3, Tmem45a, Tnmd, Tns3, Tprg1l, Tpt1, Trappc10, Tuba1a, Tuba1b, Ubb-ps, Uba52, Ubl3, Usf3, Utrn, Vdac2, Vstm4, Wfdc18, Wif1, Wnk1, Xpnpep1, Zbtb20, Zfp469, Zfp871,
Zic5, Zmynd11

Down-regulated or lower (347):
Atraid, Gm10709, Plp1, Pls3, Tmed9, Nkiras1, Ywhaq, Abhd16a, Ttr, Ampd2, Rpl11, Ik, Tmx1, Cept1, Rnd2, Kazald1, Spcs2, Aldoa, Septin4, Ghitm, Hnrnpa2b1, Ptn, Psmc5, Sumo2, Hnrnpa3,
Itgbl1, Aqp1, Lypd1, Map1lc3b, Rps18-ps6, Serping1, H2-L, Serf2, Rgs2, Hadhb, Snrpe, Lgmn, Rpl28, Nnat, Aamp, Bex1, Rps29, Smco3, Pgam1, Sytl2, Bglap2, Ndufb5, Psma5, Nop10, Cct7,
Srsf9, Slc22a17, Atp6v1f, Ucma, Bmp4, Lum, Aimp1, Bsg, Cox17, Rps13, Lox, Vdac1, Fxyd6, Slc26a4, Rpl13, Scn4b, Pdcd5, Gsn, Npm1, Cst3, Mtmr6, Naca, Scara3, S100a13, Iqschfp,
Pdia3, Tmod1, Ftl1, Txndc15, Hspd1, Naa20, Scp2, Mgp, Dad1, Ndufv3, Ndufb10, Ddx1, Rpl7, Sdf2, Bcap31, LOC100044627, Rpl17-ps10, H1f0, Arl6ip5, Herpud1, Serpinb6a, Pgm5, Rpl18a, Ndufb6, Znhit6,
Rraga, Psmb4, Mien1, Hnrnph2, LOC100048552, Rplp0, Atp5po, Sparcl1, Tecr, Ran, Ube2e1, Atp5f1e, Hspa5, LOC100504949, Tmem14a, Srsf5, Eif1b, Id4, Rpl35, Slc25a29, Cap1, Rps3a1, Arpc3, Ndufa5, Tmprss3,
Nsfl1c, Rps10, Nr2f1, Odc1, Polr2g, Hexb, Rlbp1, Ndufs6, Emg1, Saraf, Pdhb, Psmc4, Ndufa6, Tspyl4, Vti1b, Got1, Lgals3bp, Dynll2, Cct5, Pvalb, Fxyd1, Calml4, Fabp3, Cnih1, Higd2a,
Atp5pd, Smyd2, Rarres1, Rhob, Stard10, B2m, Gm4076, Fstl1, Stmn1, Dynlt3, Muc15, Ndufv1, Skp1, Cox6c, Cav2, Arl2bp, Gm10335, Sult1a1, Serpinh1, Cdc50b, Cacybp, Manf, Gata3, Eef1b2, Calm1,
Tspan13, Prdx5, Laptm4a, Clec2l, Prdx2, Ndufa12, Tmem14c, Fcgrt, Dbp, Ccndbp1, Clk1, Cav1, Rps8, Asic3, Atp5me, Snap25, Cct6a, Rpl26, Lgals1, Tpi1, Smim10l1, Fkbp3, Aurkaip1, Psma2, Prxl2a,
Coxfa4, Psmc3, H3f5, Pink1, Selenof, Gm12508, Naa38, Hsp90ab1, Kcnk1, Cldn9, Tmem117, Gm3150, Oat, Hsp90b1, Septin7, Fau, Rpl21, Emcn, Ces1d, Hnrnph1, Cd9, Tcp1, Gm10268, Ppib, Maged1,
Itga8, Ndfip1, Aldoc, Kcnj16, Calm2, Gpm6a, Ncoa4-ps, Gnb2, Gapdh, Uqcrh, Rab15, Mpzl2, Atp5pf, Lmo7, Ndrg2, Glul, Eif3f, Cdo1, Mat2b, Ndufa2, Sar1b, Mtch1, Ivns1abp, Rps7, Bex3,
Rps9, Rps23, G0s2, Moxd1, Gabarapl1, Pomp, Rps27rt, Glmp, Cpe, Cnmd, Pcp4, Lamp2, Tsc22d3, Mlf2, Sucla2, Acyp2, Rpl27, Bod1, Chga, Rpl8, Gpx2, Ech1, Nat8l, Vim, Tomm6,
Trnp1, Dnajc7, Eif4a2, Mpc1, Sat1, Rpl14-ps1, Acot7, Thy1, Rpl9, Efemp1, Oaz1-ps, Rtraf, Tnfsf13, Psmd6, Mdh2, Apod, Aldh1a1, Taldo1, Capza1, Cnp, Ubxn1, Emb, Pisd-ps1, Gps1, Rps16-ps2,
Ngdn, Gm10269, Cadps, Ndufa9, Rida, Mdh1, Rpl34, Selenok, Cavin2, Ftl2-ps, Ifi27, Gabarap, Eif2s3x, Ppp4c, Dhrs1, H2az1, Atp5mk, Bckdhb, Prss36, Stmn3, Vamp8, S100a1, Rpl4, Sumo1, Cox14,
Dpysl2, Epyc, Clta, Inmt, Gm6788, Rpl14, Hprt1, Ephx1, Sgpp2, Actn4, Ifitm3, Scin, Xist, Pde6d, Rabac1, Magee1, Ndufb3, Serinc1, Acsl3, Use1, Mt2, Smdt1
